# Genes Changed In Nortriptyline Treated STHdhQ111 Vs Control GSE129143

Organism: Homo sapiens
Source: Enrichr library HDSigDB Human 2021
Set type: gene signatures collected for Huntington's disease research
Resource: https://www.hdinhd.org/

Genes (331):
LUZP1, MECP2, HOXB8, UBR4, DNAJC5, MRTFB, BCORL1, DPP8, DDB1, SERTAD2, NHLRC2, ITGA3, TTF2, MYOF, CDC26, MON2, DSTYK, SFT2D2, SEC16A, CNOT1, C2CD2L, HIPK3, NCKAP1, MAP3K7, MAST2,
KCNQ1OT1, AFF4, CMTM4, ACACA, ATP13A3, NDST1, FLNA, ABCA3, RAB3GAP2, PITPNB, MCM9, TANC1, INSIG2, MTCL2, LY75, NEK9, FAM168B, CPLANE1, KLHL27, SUN1, SLC36A4, ZNF507, NUP205, SERINC5, SNX30,
MANBA, UBR7, ZYG11B, AMOTL1, PANK3, OTUD7B, ANO6, SBF2, MBTPS1, AGO2, KIF1B, PDPK2P, VPS13D, BCOR, SLC39A9, RBSN, NR2C2, LRBA, NBAS, USP34, NIN, PKP4, TBC1D2B, LIMD1, PIK3R4,
SLC11A2, RALGAPB, HERC2, ERLIN2, CKAP5, UBE3B, WASHC5, EOLA1, WDR7, DIAPH1, NT5DC3, DNAJC13, RAP1GDS1, TRAF3, ANKRD52, AGO1, EDEM1, DICER1, HS2ST1, CPD, TRIM37, ATL3, RNF216, PIK3CB, LY75-CD302,
DENND4C, VPS13C, ARHGEF12, MED14, PCYT1A, ALS2, SVBP, RCAN3, RAB43, MOB1A, DOCK1, PAK2, TLN1, MED13L, ARHGAP21, CACUL1, DYNC1H1, NCAPD2, ATP7A, ARSB, CHD8, TNRC6C, SIDT2, HIPK2, ANAPC1,
PPP6R3, GAPVD1, PKD1, HNRNPD, PGGT1B, IGF2R, SAFB2, HECTD1, MACF1, ATRN, NCOA3, LTN1, ABL2, SYNJ1, DGKD, HNRNPA3, HNRNPA1, KIF3B, NAA16, EIF4EBP2, NSRP1, BTG1, GAK, UBN1, ZNF106,
RIPK2, MTERF4, POFUT1, MAN1A2, ZDHHC5, SNX27, TCF7L2, XPR1, SETX, VPS13B, PRRC2B, UBE3C, ATP11A, RAB3GAP1, HIVEP1, GPAM, PLEKHM3, TBC1D9, CLEC16A, SLAIN2, PCDHGC3, ATP6V0A2, TNPO1, PTPRF, CRKL,
SPEN, HDLBP, SPTAN1, DLG5, HNRNPA1L2, SRCAP, MYO9B, UTRN, FLNB, PYGB, TBC1D1, ATP2A2, AGL, DIP2A, PRKACB, ANKIB1, OGA, OSBPL11, ADAM17, DYSF, FAM91A1, DIP2B, DCAF7, SNX25, PDPK1,
ZMYM4, TAP1, ERC2, ATXN1L, PTPRD, PTPN11, POLA1, TFDP2, LIG3, VIRMA, SLC41A1, NOTCH2, RAPGEF6, TNKS2, STAMBPL1, DCBLD2, HCFC1, PRPF8, CYFIP1, POU2F1, TMEM127, OPA1, KLHDC10, TGFBRAP1, SBNO1,
ZCCHC14, PTK2, NPLOC4, PDPR, UNC119B, ARHGAP35, LRRK2, DENND5A, SRPRA, INTS3, STON1-GTF2A1L, SPG11, ARFGEF2, HERC1, NSD2, EPG5, EAF1, HEATR5B, MYH10, RPTOR, RPA1, RAPGEF1, STON1, RPL10A, CDK12,
BCR, SAMD8, PARD3, HUWE1, HIF1AN, ATMIN, AKAP11, ZNF326, REEP3, EOLA2, ARMCX2, DEPDC5, FAM171B, SH3RF1, MAP3K3, TRAPPC11, TIMP2, RCOR1, IQGAP1, TRAPPC10, COA5, ITGA6, IL1RN, HNRNPA1L3, CEP104,
LUC7L3, PSME4, MLEC, UGGT1, ERC1, FAM20B, SMARCE1, PARVA, IQGAP3, ARHGEF5, GTF3C4, TJP1, RAD54L2, CDS2, SPECC1L, IPO9, LPGAT1, LRPPRC, WDFY3, KDM2A, FANCM, PPP4R1, MPHOSPH8, LAMC1, ZXDC,
USF3, ARHGEF17, RUBCN, ST3GAL6, CTDSP2, MTMR3, SMAD4, TMED8, AP2B1, KNTC1, FLNC, SNX19, ICMT, CAND1, DIP2C, VWA8, USP24, GNPTAB, FRYL, ATRNL1, MTMR1, FAXC, PRKAR2A, PDCD6IP, STAG1,
AHSA2P, ITSN2, PCDHGC4, DDX6, NCOA2, SLC12A6

Study: GSE129143
